Gene set: CPC020 VCAP 6H-BRD-K06666320-10.0
Species: Homo sapiens
Database: Enrichr library LINCS L1000 Chem Pert
Set type: genes differentially expressed after treatment with a drug or compound
Resource: https://clue.io/

Up-regulated or higher (86):
EHD1, FAM234B, CCND3, MTCL1, ESR1, RTN3, ARID5B, CYTH1, LOX, PTPRC, DHRS7, AKR1C3, GART, AKAP17A, MELK, ALDH18A1, LHCGR, CAMK2B, ABCA5, ATP5F1D, PAX8, COPA, EYA2, CERS4, WSB2,
HLA-DRA, NPHP4, WNT7A, REEP4, KCND3, APMAP, DUSP3, BCKDK, EDA, XBP1, NOP14-AS1, RNGTT, RRP12, PRDX1, SMYD3, FGFR3, ATP6V0E1, PTK2B, FBXW4, SYK, NEMP1, NEU2, APOA1, CHD8, ITCH,
PLEKHJ1, INVS, BAZ2A, EBF2, HNRNPA3, WASHC3, CPS1-IT1, RNF34, JPT2, BLTP1, GTF2H2B, AGO2, BCL10, EPB41L3, ACAA2, CASP1, PYY, REX1BD, LOXL3, TNPO2, DDX28, BICD2, CAPN3, BTN3A2, MIS18A,
PGRMC1, ASPH, CCND2, EIF4E, ATP5MJ, CACNA1C, JUN, TDRD3, DICER1, APOOL, AHCYL2

Down-regulated or lower (58):
LYRM1, PSMD2, AGK, IDH2, HNRNPH2, CPSF6, APEH, UTP25, ERV3-2, CHIC2, MTERF3, BRCA2, CYB5A, ZNF451, H1-1, GPR161, OXCT1, CTSS, MSX1, STK38, ICAM3, MOK, ASGR2, STAT5B, ACSBG1,
DDB2, CCL17, AMBN, ARHGAP25, CAPNS1, B3GALT1, DAXX, DMAC2L, BAD, NNT, IFT122, HROB, ALDH4A1, CSPG4, DEGS1, CREBL2, APLNR, LHX1, SMC1A, H2BC8, AASS, BMP7, FIS1, BCAR3, COL14A1,
CHMP6, FKBP4, NPAS2, VGLL4, GNAS, TRAPPC6A, ADCK2, BCAT2
